Gene list: isometheptene-5502
Species: Homo sapiens
Database: Harmonizome dataset CMAP Signatures of Differentially Expressed Genes for Small Molecules
Set type: small molecule perturbation
Association: gene-small molecule associations by differential expression of gene following small molecule perturbation
Measurement: gene expression by microarray

Increased expression (98):
TRIM21, MBTPS2, ZNF286A, PVT1, TFPI2, DHRS12, TMEM209, TK1, KCNJ15, LRRC61, CTNS, ADAM22, CLIP2, SLC2A1, ARTN, PEX11A, POU5F1B, HSD17B11, FH, STAM2, SNX13, NR3C1, LMF1, PIGN, DRD2,
AFF1, CLTA, PRLR, NEDD9, STX2, GLDC, NPM3, FKBPL, CASP4, PRPF31, HNRNPH1, PCDHB3, SGCG, LOC647070, FAM149B1, MYOF, FBXW10B, NXT2, VNN2, PRKG2, APC, FGF13, DMBT1, ASPSCR1, LMO7,
SEMA4A, SLC7A11, PEX26, S100A2, BCL2, MS4A1, CCP110, MDM2, CCNT2, BMP8A, QTMAN, RTEL1, ERP44, HAP1, CLDN15, GOLGA8A, DNAI2, GPC4, CEACAM6, SLC8B1, KEL, RCHY1, STRN3, TBX2, PTBP3,
CYP2C9, ERCC2, NCAPH2, LUZP1, RPS6KA2, QTRT1, DENND3, IFI6, GART, PMCHL1, HNMT, H1-3, GPD2, PRKAR1B, FBXO21, FEZ1, SLC35E2A, APOLD1, MAP2K2, SCN10A, SHISAL1, EXOC7, CFAP45

Decreased expression (97):
ABHD14A ABHD18 ADAP2 ADTRP AFF4 ALG12 ALPK1 APBB3 ARID3B ARNT2 ATAD5 ATP8B1 C1QTNF3 C5 CLEC4E CRADD CRLF1 DNAL4 DOCK1 ENTREP1 F2R FAM86C1P FKBP14 FMO4 FOXRED2
GNG4 GOLGA8B GTF2H3 GUCY1B2 GUSBP3 H3C2 IL17RA IRAK4 IRF1 KCNK15 KCNN4 KRT13 LARP6 LCP1 LHX1 LIME1 LIN7B LOC100286895 LOXL3 LRP2 LZTS3 MED15 MUC3A NAG18 NALF1
NHEJ1 NOL12 OGFRL1 ONECUT2 PAQR6 PHLPP1 PLA2G4C PLCB3 POLL POM121 PPIP5K1 PRODH RECQL4 REM1 RIPK1 RNF126P1 RNF19A RNF43 RPL23AP32 SEMA6D SETD1A SLC16A10 SLC37A1 SLC9A1 SPIDR
SPTLC3 SULT1E1 SUZ12P1 TGFB1I1 TLR5 TMEM183A TMEM51 TRMT2B TRPV1 TWF2 UBXN6 UPK3B WDR7 WDR91 XPNPEP3 XRCC2 ZC3H3 ZNF652 ZNF668 ZNF669 ZNF675 ZNF701
